Organism: Homo sapiens
Source: CM4AI KOLF21J CRISPRi Gene Perturbation Atlas, Harmonizome

Up-regulated genes (240):
A3GALT2, AANAT, ACSM4, ACYP1, AGMO, AIFM3, AKNA, ALAD, ALAS2, ALDOB, ANKRD62, AOC3, ARHGAP9, ART3, ASF1A, ATF1, B3GALT2, BBIP1, BEND3, BEST4, BGN, BHLHA9, BLNK, BMP7, BRINP3,
C1orf122, C1orf185, C2orf66, C2orf72, CALHM2, CAMK1G, CAP1, CAPN9, CCDC152, CCDC62, CCDC73, CCNO, CD5, CD6, CEP19, CFAP45, CFAP73, CHD5, CHIT1, CHRDL2, CHRNB2, CIITA, CLEC4C, CLIC5, CLIP4,
CLPS, CNR1, CTF1, CYS1, DCAF12L2, DDIAS, DEFB107B, DEFB134, DLX2, DNAJC4, DUSP10, DYDC1, EBF3, EFHD2, EIF2S3B, ENPP3, EPPIN, EPS15, EPX, FAM209B, FAM240A, FCER1G, FGR, FLACC1, GABRG1,
GCOM1, GDF6, GDPD4, GFAP, GLIPR2, GP1BA, GPM6B, GPR12, GPR34, GRK6, GRK7, GSTM5, HDGFL3, HEATR5A, HJV, HPCA, HSD11B1, HTRA4, IGFL4, IGIP, IGSF6, IL10RA, IL18, IL22RA1, IRF4,
IRGM, ISL2, JPH1, KCNE1, KCNK7, KHDC1L, KHDC3L, KIAA2012, KIN, KLHL31, KLHL35, KRT222, L1TD1, LAMP3, LCN1, LGALS9, LPAR5, LRCH3, LRRC15, LRRC24, LRRC8E, LRRTM2, MAGEF1, MAP6, MAPK15,
MDK, MEP1B, MINAR2, MIP, MMP20, MOB1B, MOG, MPZL2, MRNIP, MST1R, MTHFR, MUC20, MUCL3, MYBPC2, MYOM2, MYOM3, MYOT, MYT1L, NCF4, NCOR2, NDP, NECTIN4, NKD2, NLGN1, NPIPA8,
NRIP1, NTN5, NUP88, OPHN1, OR2A1, OR3A1, OR56A1, OR9Q1, OXCT2, OXT, P2RY2, P2RY6, PAX6, PAX7, PCDH7, PCDHB9, PCDHGA11, PCNX2, PDE6C, PGBD4, PGM5, PHOSPHO1, PLAT, PLCD4, PLIN4,
POMC, POU4F1, PPP1R36, PRRT2, PRSS55, PSMA8, PUM2, REN, RGPD4, RGPD6, RNF125, RNF7, RSAD2, SACK1A, SERPINA5, SERPIND1, SFRP4, SGCG, SH2D1A, SLC12A5, SLC22A25, SLC35A1, SLC3A1, SLFN11, SLITRK1,
SMIM9, SNX2, SPATA45, SPI1, SPINK9, SSC5D, SYCP2, TARBP2, TAS2R19, TAS2R40, TAS2R50, TBC1D9, TBX10, TBXA2R, TECTA, TEX12, TEX29, TIE1, TLDC2, TLR8, TMEM225B, TMEM236, TNFRSF9, TNNI3K, TRPV3,
TSGA13, TTC21A, TUBA4B, TYR, UBC, UBQLNL, USP26, VASH2, WEE2, WNT16, ZCCHC12, ZNF235, ZNF396, ZNF471, ZNF778

Silenced gene: WDR74
